# Pitavastatin (Calcium)_SW 1088

Organism: Homo sapiens
Source: Harmonizome dataset Tahoe Therapeutics Tahoe 100M Perturbation Atlas
Set type: drug perturbation
Association: gene-drug perturbation associations by differential expression of gene following drug perturbation
Measurement: gene expression by RNA-seq

Pitavastatin (Calcium) perturbation in SW 1088 cell line (Tahoe Therapeutics)

Increased expression (100):
- TIMP1 (TIMP metallopeptidase inhibitor 1)
- EXT1 (exostosin glycosyltransferase 1)
- PTMA (prothymosin alpha)
- ZFAND3 (zinc finger AN1-type containing 3)
- KMT2C (lysine methyltransferase 2C)
- RIOK3 (RIO kinase 3)
- TIPARP (TCDD inducible poly(ADP-ribose) polymerase)
- BHLHE40 (basic helix-loop-helix family member e40)
- NAMPT (nicotinamide phosphoribosyltransferase)
- AFDN (afadin, adherens junction formation factor)
- ESYT2 (extended synaptotagmin 2)
- YWHAH (tyrosine 3-monooxygenase/tryptophan 5-monooxygenase activation protein eta)
- GRB10 (growth factor receptor bound protein 10)
- SPAG9 (sperm associated antigen 9)
- HNRNPA1 (heterogeneous nuclear ribonucleoprotein A1)
- CD55 (CD55 molecule (Cromer blood group))
- KLF7 (KLF transcription factor 7)
- KLF10 (KLF transcription factor 10)
- ADAMTS6 (ADAM metallopeptidase with thrombospondin type 1 motif 6)
- ITPRID2 (ITPR interacting domain containing 2)
- C3 (complement C3)
- EZR (ezrin)
- GALNT2 (polypeptide N-acetylgalactosaminyltransferase 2)
- YWHAZ (tyrosine 3-monooxygenase/tryptophan 5-monooxygenase activation protein zeta)
- USP9X (ubiquitin specific peptidase 9 X-linked)
- PARD3 (par-3 family cell polarity regulator)
- NKD1 (NKD inhibitor of Wnt signaling pathway 1)
- KPNA1 (karyopherin subunit alpha 1)
- GBE1 (1,4-alpha-glucan branching enzyme 1)
- CYLD (CYLD lysine 63 deubiquitinase)
- TMCC1 (transmembrane and coiled-coil domain family 1)
- SEPTIN9 (septin 9)
- ROBO2 (roundabout guidance receptor 2)
- EPS8 (EGFR pathway substrate 8, signaling adaptor)
- SMAD3 (SMAD family member 3)
- CXCL3 (C-X-C motif chemokine ligand 3)
- MAP4K4 (mitogen-activated protein kinase kinase kinase kinase 4)
- CREB5 (cAMP responsive element binding protein 5)
- ACSL3 (acyl-CoA synthetase long chain family member 3)
- ALCAM (activated leukocyte cell adhesion molecule)
- PITPNC1 (phosphatidylinositol transfer protein cytoplasmic 1)
- ATP2B4 (ATPase plasma membrane Ca2+ transporting 4)
- UBR5 (ubiquitin protein ligase E3 component n-recognin 5)
- CSTB (cystatin B)
- TNFAIP3 (TNF alpha induced protein 3)
- PJA2 (praja ring finger ubiquitin ligase 2)
- ACTN4 (actinin alpha 4)
- AOPEP (aminopeptidase O (putative))
- ITPR2 (inositol 1,4,5-trisphosphate receptor type 2)
- SELENOF (selenoprotein F)
- CTBP2 (C-terminal binding protein 2)
- RBM39 (RNA binding motif protein 39)
- MSI2 (musashi RNA binding protein 2)
- NFKBIZ (NFKB inhibitor zeta)
- CD47 (CD47 molecule)
- PSME4 (proteasome activator subunit 4)
- TMTC1 (transmembrane O-mannosyltransferase targeting cadherins 1)
- IRF1 (interferon regulatory factor 1)
- ANKRD33B (ankyrin repeat domain 33B)
- KLF6 (KLF transcription factor 6)
- RHOB (ras homolog family member B)
- NUP58 (nucleoporin 58)
- DHX9 (DExH-box helicase 9)
- CTNND1 (catenin delta 1)
- FNBP1L (formin binding protein 1 like)
- AKAP13 (A-kinase anchoring protein 13)
- SERINC1 (serine incorporator 1)
- FNBP1 (formin binding protein 1)
- RAP1GAP2 (RAP1 GTPase activating protein 2)
- RSRC2 (arginine and serine rich coiled-coil 2)
- KCNK1 (potassium two pore domain channel subfamily K member 1)
- USP3 (ubiquitin specific peptidase 3)
- LRRC8C (leucine rich repeat containing 8 VRAC subunit C)
- DENND4A (DENN domain containing 4A)
- ADAM17 (ADAM metallopeptidase domain 17)
- DSCAM (DS cell adhesion molecule)
- CTTNBP2NL (CTTNBP2 N-terminal like)
- OSBPL3 (oxysterol binding protein like 3)
- TXNIP (thioredoxin interacting protein)
- ITPR3 (inositol 1,4,5-trisphosphate receptor type 3)
- PHLDB2 (pleckstrin homology like domain family B member 2)
- CTNNBL1 (catenin beta like 1)
- RLF (RLF zinc finger)
- PLEC (plectin)
- RAPGEF2 (Rap guanine nucleotide exchange factor 2)
- HIVEP2 (HIVEP zinc finger 2)
- DIAPH2 (diaphanous related formin 2)
- IGF2 (insulin like growth factor 2)
- GPRC5A (G protein-coupled receptor class C group 5 member A)
- MLLT10 (MLLT10 histone lysine methyltransferase DOT1L cofactor)
- RYR2 (ryanodine receptor 2)
- ARGLU1 (arginine and glutamate rich 1)
- TOP2B (DNA topoisomerase II beta)
- KLF3 (KLF transcription factor 3)
- RNF168 (ring finger protein 168)
- NRIP1 (nuclear receptor interacting protein 1)
- ELF2 (E74 like ETS transcription factor 2)
- WDR33 (WD repeat domain 33)
- WDFY2 (WD repeat and FYVE domain containing 2)
- CDC42BPB (CDC42 binding protein kinase beta)

Decreased expression (100):
IGFBP3 TGFBI COL6A3 HLA-B SPARC VIM FN1 HSP90B1 B2M POTEF LOX FTH1 MT2A HYCC1 GAPDH VCL COL6A1 NRXN3 CALD1 SERPINE2 TIMP3 SND1 CDH13 GLIS3 PSD3
SEMA5A EGFR STC1 HMGA2 ZC3HAV1 PRSS23 CALU PHLDA1 COL5A1 TENT5A DPYD TNS3 CANX ITGA3 TMEM158 AGAP1 KCNMA1 PTPN14 ZSWIM6 LOXL2 ERC2 ERRFI1 SERPINE1 CDK6 CXCL8
GFPT1 TFPI LIMS1 TPM1 MAP1B PDIA3 ENO1 HLA-A RAI14 SMYD3 ANKRD11 AKAP9 IL6 CD44 VEGFC LMAN1 F3 ASPH MBD5 KAZN MMP12 ECE1 PLOD1 PDIA6 SEC31A
RND3 HNRNPC HDLBP FBXL7 FNIP1 HLA-C HNRNPA2B1 EXOC4 RNF24 SEMA3A KYNU DNAH11 RNF145 IGFBP7 CALR ACTN1 CSNK1A1 TMSB10 DSTN NRP1 NDRG1 ITPR1 ZMYND8 SLC4A7 PDLIM5
